Set: Changes Epidermal Treated Egf GSE156089 1
Species: Homo sapiens
Database: Enrichr library RNAseq Automatic GEO Signatures Human
Study: GSE156089
Set type: genes differentially expressed between conditions of a GEO RNA-seq study

Up-regulated or higher (250):
DUSP6, TMEM156, PALM2AKAP2, COL13A1, HEY1, DRAP1, CCDC71L, FOXL1, DCBLD2, LYPLA1, RUMY4, EIF2AK4, CDC42EP2, ANTXR2, UAP1, SH3KBP1, EPHB6, LOX, AURKA, OLA1, ADAM19, ODC1, SH2D5, RBMS2, MCFD2,
TRBC2, OCIAD2, NT5E, SMAGP, SACK1A, CXCR1, ACSS2, APOBEC3C, PITRM1, MARCHF4, ASPH, ETS1, SERPINB8, MT2A, EIF2B2, MOSMO, LY6K, FOXD1, PRNP, RUMY3, PHC2, POU2F2, ADORA2B, FCHO1, CAPN8,
TCOF1, NLRP1, NOG, MCTP1, SERPINE2, UBASH3B, CTSC, CT62, BSPRY, TLR4, CCDC85B, RPSAP52, DLC1, NCEH1, PLEK2, NEDD4L, MYEOV, IGF2BP2, CSF3, TFB1M, LDHB, CEP170, CARD11, LAMB3, LPCAT2,
SPHK1, TINAGL1, UBALD2, CDH4, RPL22L1, PXDN, MECOM, KRT18, VEGFC, CDK7, CD44, SEMA3A, TBX3, RNF6, SLCO4A1, ERN1, TNFRSF6B, CENPV, NRP1, IL23A, DCLK1, AC013461.1, TPX2, ALAS1, CCND2,
PRSS3, TGFBR2, TGM2, EEPD1, UPP1, PREX1, MYH16, MPHOSPH6, HS3ST1, RAC2, ANO1, AP1S2, SFR1, LRRN4, RSL24D1, CD22, KHDRBS3, PRMT5, MYH15, NET1, KIAA1755, BMAL2, CYP26B1, OSBPL10, XDH,
NAV3, CCBE1, SMARCD1, ECM1, MICAL2, ENTR1, EFL1, ASNS, DPF3, GABRP, MMP1, MKI67, RP4-742C19.12, ADCY1, PRKAG2, GSDMA, KRTAP2-3, EMP1, APLN, DOCK4, PHLDA1, SSR3, TNIK, TWIST2, LAT2,
FOXQ1, FUT3, ITPR3, TPBG, ANGPTL4, SNX10, GLO1, EBNA1BP2, ATG16L1, TMEM200A, PDE4DIP, ANKRD1, PLGRKT, CD68, PRDM8, SLC45A3, DDIT4L, FZD8, FAM241A, IL1R2, ETV4, SMTN, THSD4, AC090094.1, PDCD1LG2,
KRT8, APOBEC3F, PDE9A, MPRIP, LAMA3, SETBP1, LRRC8C, DPYSL2, PRR11, PRR9, DAP, FERMT1, ETV5, WFDC3, SDCCAG8, ZSCAN12P1, TOX2, SOCS2, HTR7, TGFA, ETV1, FAM107B, LPAR3, AGAP1, ZNF165,
STMN3, AC027682.1, MACF1, ADAM8, RAP1GAP2, FOXA1, HMGA1, RNASE7, MRPL15, ACOT7, PPARG, DSCAM, LRRK1, CTNNAL1, SCGB3A2, CYP27B1, RGS7, INPP5D, FAM216A, NF2, SLC9A7, BZW1, RAPGEF3, FLNB, SPRY1,
NLRP3, MBOAT2, LPAR1, CAMK2N1, ITGB5, SMURF2, WWTR1, FRMD5, PYGB, EHF, ELK3, CORO1A, VSTM1, MGLL, STEAP1, PTPN12, LAMC2, HPCAL1, ARHGAP18, MAOA, HMGA2, ESM1, DNMBP, SRGAP1, FOSL1

Down-regulated or lower (250):
ABAT, ABCB6, ABHD4, AC007325.2, ACKR3, ACP3, ACTG1, ADM, AJUBA, AKR1C2, ALDH3A1, ALDH3A2, ALPP, ANKK1, ANXA8, ANXA8L1, AOPEP, APCDD1, APOL1, ARHGAP22, ARHGEF17, ARSI, ARTN, ASS1, ATF3,
BCAM, BEX3, BHLHE40, BMP1, BTG2, C1QTNF6, C1R, C1S, C3, CACNG4, CADM4, CCDC80, CCL5, CD24, CDC42BPG, CDH1, CDKN2B, CELSR2, CFAP251, CFB, CH507-9B2.1, CITED2, CLDN1, CLDN9, CLIC3,
CLU, COL16A1, COL1A1, COL4A1, COL4A5, COL5A1, COL5A3, COL7A1, CRIP2, CTSD, CTSV, CXCL14, CXCL8, CYBRD1, DAB2IP, DAG1, DAPK1, DDR1, DKK3, DNAJB2, DRAM1, DUOX1, EDIL3, EDN1, EFNA1,
ELAPOR1, ENC1, EPS8L2, ETS2, FADS3, FBLN1, FBXO32, FGD3, FGFBP1, FGFR2, FGFR3, FHDC1, FJX1, FOLR1, FOSL2, FRAS1, FSTL3, FTH1, FZD5, G6PD, GABARAPL1, GALNT18, GBP1, GGT6, GPC1,
GPNMB, GREP1, HCAR2, HEG1, HLA-B, HLA-F, HSPA1A, HSPA1B, HSPB1, HSPB8, ID3, IFI27, IFI30, IFI6, IFIT1, IGFBP3, IGFBP6, IGFL1, IGSF3, IGSF9, IL17RE, IL1RN, IL32, IL36RN, IL6,
IRF1, IRX2, JPH2, JUNB, KCNH3, KCNQ1, KIAA0040, KIF26A, KLF4, KLK10, KREMEN2, KRT16, KRT17, KRT5, LAMB2, LFNG, LGALSL, LIMK2, LRRC7, LY6G6C, MAFB, MAP3K14, MATN2, MDGA1, MEGF6,
MIR1915HG, MMP14, MTSS2, MUC1, MUC16, MX1, MYH14, MYL9, NAB2, NAV2, NEDD9, NFKBIA, NISCH, NRG1, NTF4, NTN4, NUAK1, NUAK2, NUPR1, OASL, OLFML2A, OLR1, OSGIN1, OTUD1, OVOL1,
PALLD, PALM2AKAP2, PC, PCDH7, PDGFA, PGAP3, PHLDB1, PIK3R3, PIR, PITPNM3, PKP1, PLAAT4, PLEKHA7, PLXNB1, PPP1R3B, PRODH, PTGER4, RAB30, RAB7B, RAPGEFL1, RARG, RGS12, RHOB, RIN2, RNF144B,
RSAD2, RTN4RL1, SAA1, SCARA3, SCHIP1, SCPEP1, SDC4, SDK1, SERPINB13, SLC22A23, SLC29A3, SLC46A1, SLC47A2, SLC6A2, SORCS2, SP8, SPMAP2, STEAP3, SULT1E1, SUSD2, SYNPO, SYT12, SYT8, TACSTD2, TAGLN,
TAPBPL, TENT5B, TGM1, TINCR, TMEM45A, TMEM86A, TMT1A, TNS3, TPM1, TRIM16, TRIM16L, TRIM22, TRIM29, TRPV4, TUBA4A, TUFT1, UGT1A6, UPK3B, UPK3BL1, USH1G, VANGL2, WNT10A, WNT9A, ZG16, ZNF488
